Organism: Homo sapiens
Source: Enrichr library LINCS L1000 Chem Pert
Set type: genes differentially expressed after treatment with a drug or compound
Resource: https://clue.io/

Up-regulated or higher (37):
EPHA3, CCND2, KIF17, RNASEH2A, IFRD1, COPZ2, ATP2B2, ABI2, GFAP, CAD, CHML, KCND3, GAPDH, DMP1, ELAC2, CA12, C6orf62, NCK2, CDC14B, PAK4, DUSP6, PATZ1, ALG8, DHDDS, CEP85,
CD4, XK, AGL, CCNC, ALPG, PTK2B, ATOSB, TADA3, BAG4, SHTN1, NPHP4, BDH2

Down-regulated or lower (54):
- TANC2 (tetratricopeptide repeat, ankyrin repeat and coiled-coil containing 2)
- AKR1C1 (aldo-keto reductase family 1 member C1)
- GJD2 (gap junction protein delta 2)
- IGFBP2 (insulin like growth factor binding protein 2)
- PHKB (phosphorylase kinase regulatory subunit beta)
- NFE2L2 (NFE2 like bZIP transcription factor 2)
- ARHGAP35 (Rho GTPase activating protein 35)
- CLEC7A (C-type lectin domain containing 7A)
- HBB (hemoglobin subunit beta)
- PDIA6 (protein disulfide isomerase family A member 6)
- POLB (DNA polymerase beta)
- CLDN7 (claudin 7)
- LMTK1 (lemur tail kinase 1)
- GFPT1 (glutamine--fructose-6-phosphate transaminase 1)
- GATA1 (GATA binding protein 1)
- EN1 (engrailed homeobox 1)
- ENO1 (enolase 1)
- LDAH (lipid droplet associated hydrolase)
- BEX4 (brain expressed X-linked 4)
- AMOT (angiomotin)
- AMDHD2 (amidohydrolase domain containing 2)
- AGK (acylglycerol kinase)
- ARHGAP33 (Rho GTPase activating protein 33)
- FBXW10B (F-box and WD repeat domain containing 10B)
- CHEK2 (checkpoint kinase 2)
- EHD1 (EH domain containing 1)
- APIP (APAF1 interacting protein)
- EYA2 (EYA transcriptional coactivator and phosphatase 2)
- ATP8A2 (ATPase phospholipid transporting 8A2)
- DLEC1 (DLEC1 cilia and flagella associated protein)
- SMC4 (structural maintenance of chromosomes 4)
- KDELR2 (KDEL endoplasmic reticulum protein retention receptor 2)
- HNRNPL (heterogeneous nuclear ribonucleoprotein L)
- CD27 (CD27 molecule)
- EIF5A (eukaryotic translation initiation factor 5A)
- SUB1 (SUB1 regulator of transcription)
- ATP2C1 (ATPase secretory pathway Ca2+ transporting 1)
- GNPDA1 (glucosamine-6-phosphate deaminase 1)
- DENR (density regulated re-initiation and release factor)
- CGREF1 (cell growth regulator with EF-hand domain 1)
- CACNB1 (calcium voltage-gated channel auxiliary subunit beta 1)
- GMNN (geminin DNA replication inhibitor)
- PDE4DIP (phosphodiesterase 4D interacting protein)
- ARHGEF18 (Rho/Rac guanine nucleotide exchange factor 18)
- SGF29 (SAGA complex associated factor 29)
- POLE2 (DNA polymerase epsilon 2, accessory subunit)
- TALDO1 (transaldolase 1)
- PSMB10 (proteasome 20S subunit beta 10)
- IL22RA1 (interleukin 22 receptor subunit alpha 1)
- BZW1 (basic leucine zipper and W2 domains 1)
- ARHGAP32 (Rho GTPase activating protein 32)
- ADAMTS7 (ADAM metallopeptidase with thrombospondin type 1 motif 7)
- AURKA (aurora kinase A)
- FOS (Fos proto-oncogene, AP-1 transcription factor subunit)

Gene list: CPC014 HCC515 6H-gr-235-10.0
